CRCGN016_MCF10A.TP53.M_24H:C06
Homo sapiens, Harmonizome dataset Carcinogenome Chemical Perturbation Carcinogenicity Signatures

indirubin 11.11 um perturbation at 24 h in MCF10A.TP53.M (Carcinogenome)

Set type: small molecule perturbation
Association: gene-small molecule perturbation associations by differential expression of gene following small molecule perturbation
Measurement: gene expression by L1000 assay

Increased expression (12):
- KLHL21 (kelch like family member 21)
- CCP110 (centriolar coiled-coil protein 110)
- HLA-DRA (major histocompatibility complex, class II, DR alpha)
- PECR (peroxisomal trans-2-enoyl-CoA reductase)
- TBPL1 (TATA-box binding protein like 1)
- CEBPD (CCAAT enhancer binding protein delta)
- TIPARP (TCDD inducible poly(ADP-ribose) polymerase)
- CCDC85B (coiled-coil domain containing 85B)
- HMOX1 (heme oxygenase 1)
- VPS35L (VPS35 endosomal protein sorting factor like)
- PHKA1 (phosphorylase kinase regulatory subunit alpha 1)
- SLC35A3 (solute carrier family 35 member A3)

Decreased expression (11):
- ACOT9 (acyl-CoA thioesterase 9)
- KRT14 (keratin 14)
- ANXA2 (annexin A2)
- MLEC (malectin)
- CDK6 (cyclin dependent kinase 6)
- OXA1L (OXA1L mitochondrial inner membrane insertase)
- REXO2 (RNA exonuclease 2)
- PADI3 (peptidyl arginine deiminase 3)
- KDM3A (lysine demethylase 3A)
- COTL1 (coactosin like F-actin binding protein 1)
- MTERF3 (mitochondrial transcription termination factor 3)
